Set: LRRK2 DOMINANT NEGATIVE MUTATIONG2019S HETEROZYGOUS HUMAN GSE33298 SAMPLE 1742
Species: Homo sapiens
Database: KEA3, kinase perturbations GEO library
Content: genes that change after a single kinase is perturbed (GEO study)

Genes (329):
PI4KAP1, PPFIA4, STN1, FBXO22, ANKRD36, GSTM5, CHKB-CPT1B, DKK1, WDHD1, MYBL1, ZBED8, DNALI1, TM7SF3, H1-0, GUSBP3, ABCA7, LMO1, PAMR1, WRAP73, GSE1, PLAAT3, DPYSL3, BCL6, PLEKHB1, ANKRD7,
PIGF, POLR1HASP, HLA-DRB5, ANPEP, MRNIP, LAMB1, USP36, FST, PTPN20, ROR2, CCDC177, APLP1, RBL1, LGI1, FJX1, TAF1A, TFAP2C, AHNAK, FERMT2, ANKHD1, NID2, BTG2, SOX11, ENC1, TTYH1,
MARCHF3, ZEB2, AASS, ACADSB, KAT2B, FHOD3, NNAT, ID2B, CPNE1, NR2F2, TRMT1L, EPS8L2, GEM, CSAD, EPHA4, GMCL1, TMEFF1, INPP5F, CLC, FZD5, PAAF1, ITGB1BP1, ZSCAN18, GNG7, GAD1,
NACAD, MUTYH, CTNNA2, CTNND2, PRSS23, ZFR2, MTHFSD, CACNB3, ZNF492, PILRB, GSTM1, LOC730101, TMEM158, HLA-DRA, GALNT12, AUTS2, FOS, FBN2, ARL4C, GSTM2, ADRA2A, TJP3, TMEM255A, AMY2B, SOHLH2,
EGR1, AHNAK2, LOC728392, PHLDA3, CELSR2, NUAK2, PAN2, AOX1, P3H2, RAB6B, MEIS2, SRY, MCOLN3, WSB1, SIRT1, LRP2, BMP2, SLC4A8, FEZ1, ROBO1, MN1, POMZP3, ST6GALNAC5, FOSB, BCL2L11,
ZFHX4, PAX6, FUT8, ELP5, CACNA2D2, NCAPD2, ZNF208, ASS1, CPS1, ARHGAP15, LOC100272216, KCNN2, SOAT1, PLP1, CITED2, HLA-DRB1, EGR3, COL13A1, SAPCD1, ENO2, DRAM1, ZIC1, KLKB1, ACTA2, VCAM1,
ATP1A2, USP9X, SALL1, SESN1, WDR33, JAG1, FGFR3, IL12RB2, TRIM22, SLC35A1, EFNB2, PSMB9, LEF1, APOBEC3B, PDLIM3, GSAP, ZNF682, LHX2, VWF, MYO10, MXRA5, CNKSR2, TESMIN, ZNF257, CLCN2,
BMP7, GLS2, BTN3A2, EFS, BST2, CDH6, AP3M2, IFI16, TMEM35A, ZMAT3, FRZB, DDIT4, STMN2, RIGI, ABCA1, CLU, GTF2H5, MCM3AP-AS1, TRHDE, MAPK10, DPY19L4, BBS9, DPP6, CNTNAP2, ORM1,
IRX5, MFHAS1, PCDH8, TP53TG1, TAC3, ACTN3, BLVRB, CXCR4, RORA, ZIC3, DDX25, MAF, BTBD8, NLRX1, CDKN1A, FLRT3, SAMHD1, DIPK1A, CEMIP2, SLC67A1, SPATA7, GNAZ, ID2, RGPD5, LOC100291393,
INPP5D, MOCOS, CNTRL, WLS, BNIP3, FDXR, UPK1A, CAND2, NEBL, KLF4, SLC8A2, ANO1, BOLA1, SIX3, LDHC, PRR5L, MAGI1, RPS27L, THNSL1, PDYN, CYP26A1, GREB1L, RND2, KCNN3, LRRN3,
FBXO2, PCDHA2, NPTX2, AFDN-DT, SLC6A10P, CDH9, DLK1, ZBBX, ZNF322P1, ID4, PEG3, PDE6B, TSPOAP1, NCAN, RIPK4, ZNF692, ATP2B4, AOC3, FAS, MDK, CA4, MUC4, GPR153, LGR4, GOLGA8B,
TRAPPC6A, OTUB2, LIMCH1, PTPN4, GLI3, FAM149A, PLAAT4, PLA2G7, MYBPC2, LITAF, NLRP2, SPINK2, CRABP2, ADCY6, NRCAM, KIF17, CDK5RAP3, GADD45G, PWAR5, GPC3, TESC, DDB2, GCNT1, TTC13, TRPC4,
SYN3, MYOZ1, DOCK3, PAPOLG, LY75, MPHOSPH9, MBD5, RAI2, FZD8, YPEL1, NME5, PCSK1, GNMT, ADCY7, SLC6A8, EML1, DND1, CCNG2, CHP2, MAP3K8, ALDH6A1, ZP3, CYP46A1, HESX1, CD52,
MICA, SPON1, MICB, FOSL1
